Organism: Homo sapiens
Source: CM4AI KOLF21J CRISPRi Gene Perturbation Atlas, Harmonizome

Up-regulated genes (265):
A1CF, ABO, ACOT12, ACP6, ACTR3C, ADGB, AGTRAP, AIRE, ALB, ALDOB, ALKBH6, ANKS4B, AOC1, AP1AR, APOA2, APOH, AQP4, ARG1, ARMCX5-GPRASP2, ART1, ASDURF, ASIC1, ASRGL1, ATP4A, BEND4,
BIRC2, BOD1L2, BTBD16, C16orf54, C1orf87, C1QTNF1, C2CD4A, CALCOCO1, CAMK2A, CAMK2B, CAPN9, CBLN3, CCDC170, CCDC92, CCL27, CCNA2, CD160, CD6, CD7, CDH11, CDHR5, CDV3, CEMP1, CEP126, CFAP90,
CFAP97D2, CHAD, CHRNB3, CHST5, CHSY1, CIMAP1D, CINP, CKM, CNR2, COL11A2, CR1, CRB1, CREB3L2, CRIP1, CSPG4, CXCR4, CXCR5, CYP2C8, DAND5, DEFB106B, DHODH, DLX1, DMP1, DNAJA2, DNAJC2,
DPEP1, DVL1, EFL1, ELFN2, EMCN, EMP1, ENGASE, EPS8L1, ERICH2, ESPNL, EVPL, EXOC7, F2, FADS6, FAM151A, FAM163A, FAM186B, FAM90A26, FBLN5, FBXL12, FDPS, FGF13, FGF20, FNDC8, GARIN4,
GDPD3, GGN, GJA10, GLI2, GML, GNAI1, GOLGA8M, GPC2, GPR83, GRXCR1, H3-7, H3C13, HLA-DMB, HMCN2, HMG20A, HPCA, HSD17B13, HTRA3, IGSF6, IL17B, IL2RB, IL33, IL4I1, ISL1, ITK,
JAG2, JHY, KCNA7, KCTD2, KL, KPNA7, KYNU, LAIR1, LGALS4, LMO1, LMOD2, LPAR5, LRIT3, LRRC73, LSMEM1, LY6G6D, LYG2, MAMDC4, MANSC4, MAPK9, MARCHF10, MBLAC1, MC5R, MCMDC2, METTL2B,
MMP13, MMP20, MPHOSPH8, MROH6, MYH1, MYO16, NBPF14, NDUFB6, NGEF, NHLRC2, NSG2, OPRL1, OR14A2, OR2A14, OR2A25, OR2A7, OXT, P2RY13, PACRG, PARP4, PCDHGB7, PCDHGC3, PCDHGC4, PDF, PDZD7,
PDZD9, PGAM4, PJA2, PKHD1L1, PLAAT2, PLD6, PLPP4, PLXNA1, PMP2, POTEI, PRDM1, PRDM13, PRM1, PRR15L, PSMA8, PTGR3, PTGS2, PXT1, RASSF6, RDM1, REN, REST, RGPD3, RGS11, RHOF,
RILPL2, RSPH3, SAXO5, SCAND1, SCGN, SCNN1D, SDR9C7, SEC14L6, SEMA3G, SEPTIN14, SERF1A, SERPINA5, SERPINB8, SH3TC1, SHISA3, SIN3B, SLC16A11, SLC17A8, SLC25A41, SLC26A9, SLC2A2, SLC6A17, SLC6A7, SMARCA5, SMIM22,
SMIM43, SNRNP25, SPATA31G1, SPATS1, SPDYC, SPMAP2, SPRYD3, SRGN, STX19, TAL2, TBC1D26, TBX3, TEKT1, TEX11, TEX52, THEM5, TMEM179, TMEM196, TMT1B, TNR, TPM4, TPPP2, TRADD, TRIM38, TRPM1,
TSHZ1, TSKS, TTC36, TTLL13, UBB, UBXN10, UCN, UCP3, UQCR11, UTS2, VPS13B, ZAR1, ZNF280A, ZNF527, ZPLD1

Silenced gene: ALG6
